CPC006 HA1E 6H-BRD-K68548958-20.0
Homo sapiens, Enrichr library LINCS L1000 Chem Pert

Set type: genes differentially expressed after treatment with a drug or compound
Resource: https://clue.io/

Up-regulated or higher (114):
- ACAA2 (acetyl-CoA acyltransferase 2)
- ADAMTS7 (ADAM metallopeptidase with thrombospondin type 1 motif 7)
- ADH5 (alcohol dehydrogenase 5 (class III), chi polypeptide)
- AKR1C3 (aldo-keto reductase family 1 member C3)
- ALDH3A1 (aldehyde dehydrogenase 3 family member A1)
- ALDH3A2 (aldehyde dehydrogenase 3 family member A2)
- ARHGAP19 (Rho GTPase activating protein 19)
- ATP2B3 (ATPase plasma membrane Ca2+ transporting 3)
- AURKA (aurora kinase A)
- BFSP1 (beaded filament structural protein 1)
- BRD3OS (BRD3 opposite strand)
- BSPRY (B-box and SPRY domain containing)
- CA4 (carbonic anhydrase 4)
- CALU (calumenin)
- CENPC (centromere protein C)
- CEP72 (centrosomal protein 72)
- CHAC1 (ChaC glutathione specific gamma-glutamylcyclotransferase 1)
- CLCNKB (chloride voltage-gated channel Kb)
- CLEC16A (C-type lectin domain containing 16A)
- COL11A2 (collagen type XI alpha 2 chain)
- COL4A3 (collagen type IV alpha 3 chain)
- COPZ1 (coat protein complex I subunit zeta 1)
- CPOX (coproporphyrinogen oxidase)
- CSF2RA (colony stimulating factor 2 receptor subunit alpha)
- CTF1 (cardiotrophin 1)
- DDX31 (DEAD-box helicase 31)
- DICER1 (dicer 1, ribonuclease III)
- DPF2 (double PHD fingers 2)
- DTNA (dystrobrevin alpha)
- DTNB (dystrobrevin beta)
- DVL1 (dishevelled segment polarity protein 1)
- DYRK1B (dual specificity tyrosine phosphorylation regulated kinase 1B)
- EDA2R (ectodysplasin A2 receptor)
- EML3 (EMAP like 3)
- ENDOU (endonuclease, poly(U) specific)
- FGFR3 (fibroblast growth factor receptor 3)
- FKBP1A (FKBP prolyl isomerase 1A)
- FLJ42627 (uncharacterized LOC645644)
- FNBP1 (formin binding protein 1)
- FOXC2 (forkhead box C2)
- GABRR2 (gamma-aminobutyric acid type A receptor subunit rho2)
- GAPDH (glyceraldehyde-3-phosphate dehydrogenase)
- GTF2E2 (general transcription factor IIE subunit 2)
- HAVCR1 (hepatitis A virus cellular receptor 1)
- HDAC6 (histone deacetylase 6)
- HDGFL3 (HDGF like 3)
- HSP90B1 (heat shock protein 90 beta family member 1)
- HSPH1 (heat shock protein family H (Hsp110) member 1)
- HUNK (hormonally up-regulated Neu-associated kinase)
- HUS1 (HUS1 checkpoint clamp component)
- IDS (iduronate 2-sulfatase)
- IGHM (immunoglobulin heavy constant mu)
- IL12A (interleukin 12A)
- IL13RA1 (interleukin 13 receptor subunit alpha 1)
- IL16 (interleukin 16)
- IMPG2 (interphotoreceptor matrix proteoglycan 2)
- INHBE (inhibin subunit beta E)
- INSL6 (insulin like 6)
- ITGA2B (integrin subunit alpha 2b)
- ITGB3 (integrin subunit beta 3)
- ITPK1 (inositol-tetrakisphosphate 1-kinase)
- JAK3 (Janus kinase 3)
- KCNQ2 (potassium voltage-gated channel subfamily Q member 2)
- KERA (keratocan)
- KHDRBS1 (KH RNA binding domain containing, signal transduction associated 1)
- KNL1 (kinetochore scaffold 1)
- LAMB4 (laminin subunit beta 4)
- MACF1 (microtubule actin crosslinking factor 1)
- MBNL1 (muscleblind like splicing regulator 1)
- MELK (maternal embryonic leucine zipper kinase)
- NCAPD2 (non-SMC condensin I complex subunit D2)
- NEMP1 (nuclear envelope integral membrane protein 1)
- NQO2 (N-ribosyldihydronicotinamide:quinone dehydrogenase 2)
- NR2E3 (nuclear receptor subfamily 2 group E member 3)
- NR4A1 (nuclear receptor subfamily 4 group A member 1)
- NR4A3 (nuclear receptor subfamily 4 group A member 3)
- NREP (neuronal regeneration related protein)
- NTRK2 (neurotrophic receptor tyrosine kinase 2)
- OAT (ornithine aminotransferase)
- OLFML2B (olfactomedin like 2B)
- PATJ (PATJ crumbs cell polarity complex component)
- PHGDH (phosphoglycerate dehydrogenase)
- PHKA1 (phosphorylase kinase regulatory subunit alpha 1)
- PKLR (pyruvate kinase L/R)
- PPAN (peter pan homolog)
- PPP1CA (protein phosphatase 1 catalytic subunit alpha)
- PPP1R14B (protein phosphatase 1 regulatory inhibitor subunit 14B)
- PRDM16 (PR/SET domain 16)
- PTK2B (protein tyrosine kinase 2 beta)
- PTMA (prothymosin alpha)
- RAP2C (RAP2C, member of RAS oncogene family)
- RPA1 (replication protein A1)
- RPL18 (ribosomal protein L18)
- RREB1 (ras responsive element binding protein 1)
- SOX11 (SRY-box transcription factor 11)
- TAF4 (TATA-box binding protein associated factor 4)
- TAPBPL (TAP binding protein like)
- TBC1D1 (TBC1 domain family member 1)
- TGFB2 (transforming growth factor beta 2)
- TGM2 (transglutaminase 2)
- TJAP1 (tight junction associated protein 1)
- TLE4 (TLE family member 4, transcriptional corepressor)
- TM4SF1 (transmembrane 4 L six family member 1)
- TNK2 (tyrosine kinase non receptor 2)
- TOX4 (TOX high mobility group box family member 4)
- UBE2C (ubiquitin conjugating enzyme E2 C)
- UTP14A (UTP14A small subunit processome component)
- WASHC3 (WASH complex subunit 3)
- WFDC8 (WAP four-disulfide core domain 8)
- WNT7A (Wnt family member 7A)
- WSB2 (WD repeat and SOCS box containing 2)
- ZKSCAN5 (zinc finger with KRAB and SCAN domains 5)
- ZNF10 (zinc finger protein 10)
- ZNF586 (zinc finger protein 586)

Down-regulated or lower (57):
ABCE1, ACO2, ADAM20, ADCY2, ADGRB1, AFM, AICDA, AKR1C1, APOC4, ARHGAP35, ARID5B, ARPP19, ASAP3, ASGR2, ATF4, BAHD1, BCAT1, BHMT2, BRCA2, CALM1, CD1E, CEP97, CHIC2, CMA1, CPNE6,
CSPG4, CTAGE11P, CYB5R4, DDX17, DHRS12, DNAH3, DYNC2LI1, EDEM3, EDNRB, EGFR, ELK1, FDFT1, FFAR2, FXR1, GAB2, GADD45A, GOLPH3L, MIR9-1HG, NR1H2, PCDH1, PLA2G15, PSMD9, RAC2, RPA1, SKP1,
SLC25A14, TP53BP1, UFM1, USP14, VCAM1, WIPI1, XPO7
